Organism: Homo sapiens
Source: CM4AI KOLF21J CRISPRi Gene Perturbation Atlas, Harmonizome

Up-regulated genes (253):
ABCC12, ABI3, ABRA, ADAMTS1, ADGB, ADH1B, AGO2, ALAS2, ALDOC, AMBP, ANKRD34A, ANXA2R, APOBEC3H, APOF, AQP3, ARMH2, ASAH2, ASB15, ATP13A4, ATP1B2, AWAT1, AXDND1, B3GNT6, B4GALNT1, BAIAP3,
BCL2L15, BIRC2, BLNK, BRDT, C11orf91, C1QTNF7, C2CD4B, C8orf89, C9, CABCOCO1, CACNG4, CAGE1, CAMK2B, CAPN14, CASS4, CBLIF, CBLL1, CCDC152, CCNK, CD79B, CDC42EP5, CELF1, CEP295NL, CFAP144, CFAP276,
CHAD, CHRNG, CIB4, CIMIP2B, CNNM3, COL1A1, COX8C, COXFA4L2, CRYGN, CSNK1E, CTSS, CX3CR1, CYP2E1, CYP2W1, CYP3A4, DCLRE1B, DEFB131B, DNAAF1, DNAJC3, DOCK1, EFCC1, ELSPBP1, EPPIN, FAIM2, FAM193A,
FAM228A, FCER2, FCRLB, FFAR4, FGF8, FN1, FOXS1, FUT3, GAD1, GATA4, GATA6, GBP6, GCSAM, GFRA3, GGN, GMCL2, GOLGA8K, GPD1, GRP, GYS2, HAS1, HMGCLL1, HSPBP1, IDO1, IL12RB1,
INHBA, INHBC, IQCN, IRAK3, IRF5, ITGA11, KAZALD1, KCNA5, KCNJ6, KLF8, KLK15, KLRF1, KRT20, LAMP3, LCN1, LGALSL, LHCGR, LOC124901449, LOX, LPAR5, LPO, LRRC43, LTK, LYST, MALSU1,
MANSC4, MCRIP2, MESD, MIA, MMP12, MS4A5, MTA3, MTREX, NANOS2, NBPF3, NEUROD4, NFE2, NIBAN3, NKAIN2, NMBR, NOAZFP, NPBWR1, NPPC, NT5DC4, NUDT18, NUTM2F, OR10A2, OR1L6, OR2B11, OR3A3,
OR4D9, OR51B5, OR56B2, OR5H14, OR6J1, OR7C1, OTX1, OXER1, P2RY13, PABPC1L2A, PAFAH2, PARP15, PARPBP, PATE2, PCDHA2, PCDHA3, PCDHB15, PCDHGA5, PDZRN4, PERM1, PHLDB2, PIH1D2, PLA2G5, PLB1, PON1,
PROC, PRODH2, PROZ, PRR18, PSD2, PSORS1C2, PTCHD3, PTCRA, RBM24, RD3, RGS11, RLN3, RRH, RTBDN, RTL4, RTP1, SAMD5, SCARF1, SCIN, SELL, SERPINE1, SIGLEC1, SLC22A11, SLC22A13, SLC25A34,
SLC25A45, SLC2A8, SLC31A2, SLC6A18, SLC6A20, SOWAHB, SP100, SPATA33, SPIN2B, SPINT3, SPINT4, STIMATE, STK11IP, TCEA3, TECR, TEKT1, TEKT5, TGM3, TGM6, THBD, THOP1, THRSP, TIMD4, TLDC2, TM4SF20,
TMCC3, TMEM150B, TMEM272, TMEM275, TMEM86A, TMEM88, TNFSF13, TNS4, TRADD, TRAT1, TREML2, TRIM60, TRIM74, TRMT13, TRPM3, TRPV3, TSGA10IP, TSPAN7, UBE2V1, UGT1A7, UTRN, VXN, WDR87, XPO5, ZAR1,
ZNF554, ZNF668, ZSCAN4

Silenced gene: FBXO9
